# Neurotensin-Gfp Nts-Gfp Time Points GSE70896 1

Organism: Mus musculus
Source: Enrichr library RNAseq Automatic GEO Signatures Mouse
Set type: genes differentially expressed between conditions of a GEO RNA-seq study

Up-regulated or higher (250):
1700003F12Rik, 5830417I10Rik, Aaas, Abcf2, Acly, Adamts6, Adcyap1, Adprh, Aff2, Akt2-ps, Antxr1, Ap3b1, Armc9, Arpc5l, Atf6b, Atp10a, AU022252, BC022687, Boc, Bop1, Bysl, C2cd3, Ca15, Cacna2d2, Cad,
Caprin1, Ccdc167, Ccdc177, Ccdc66, Ccdc91, Ccm2, Cct7, Cdc123, Cdh7, Cdr2, Cep162, Cep290, Cep41, Cfap298, Cfap418, Cfap44, Chchd3, Chd4, Chrna3, Chtf8, Clgn, Cntnap2, Cops7b, Dctd, Ddhd1,
Dnai4, Dnajc2, Dnajc3, Dnmt1, Dpy19l1, Dusp14, Dyrk3, Ebf1, Edf1, Efnb2, Ehd1, Elavl2, Elovl6, Ephb2, Exoc4, F2, Fam149a, Fat4, Fbxl22, Fer, Fkbp4, Flii, Foxj1, Fstl5, Garem2,
Gas2l1, Gm10053, Gm18609, Gna12, Golm1, Gstp1, Gtf3c6, Gys1, H2bc4, Hdgfl2, Hdlbp, Heatr1, Hexa, Hip1, Hk2, Homer2, Hs3st3b1, Hsd17b4, Hsp90b1, Hspa4, Hspa5, Hspd1, Hsph1, Hyou1, Ift122,
Ift43, Iftap, Igf2bp1, Igf2bp2, Igf2bp3, Igfbp2, Inpp5b, Insm1, Ints3, Iqsec1, Jpt2, Katnal2, Kazn, Kcnk10, Kmt5a, Kpnb1, Kremen1, Ktn1, Lamtor1, Lats2, Ldha, Lonp2, Lpp, Lzts1, Map3k15,
Mapkap1, Mars1, Micu1, Mocs2, Mpv17l2, Mroh1, Mrpl51, Mrpl55, Msh3, Mtap, Mtfr1, Mtrfr, Myh10, Myo1b, Nbas, Nckap5, Necab3, Nhsl1, Nisch, Nme6, Nsdhl, Nubpl, Opa3, Orai1, Oscp1,
Oxct1, Pard3, Parp1, Pcx, Pdia3, Pdia4, Pdia6, Pfkl, Pgk1, Pibf1, Pik3r3, Pkm, Plcxd2, Plekha8, Poc1a, Ppa1, Ppm1g, Ppp1r18, Prep, Prkdc, Prpf31, Prss53, Psd3, Psmg1, Tep1,
Ptpn13, Ptprf, Lars1, Pum3, Pym1, Rangrf, Rbm24, Rbm28, Rgma, Rhobtb2, Rhou, Ripk2, Rmnd1, RP23-62O7.9, Rpa1, Rph3a, Rpl34-ps1, Rpn1, Cabp1, Sack1h, Sae1, Sars2, Scrt2, Scube1, Sdf2l1, Sec13,
Septin11, Shkbp1, Sir2l1, Rfc1, Slc1a2, Smarca4, Snx19, Acat2, Sorbs2, Srpk1, Stk16, Stx4a, Stxbp4, Supt3, Taf12, Taf13, Taldo1, Tbc1d19, Tdrkh, Thada, Thbs1, Tlcd3a, Tmem101, Tmem107, Tmem108,
Tmem14c, Top1, Tpcn2, Tpgs2, Tpi1, Tpp1, Trappc1, Trim37, Tubb4b, Tubg1, Ube2r2, Usp39, Utp20, Vegfa, Vps13a, Wars1, Wdr1, Wdr19, Wscd1, Zbed4, Zdbf2, Zfand3, Zfp93, Zmynd8

Down-regulated or lower (250):
1700123O20Rik 4833420G17Rik 4930579G24Rik Abca5 Adgre5 Adgrf5 Adgrl4 Adra1a Aldh1b1 Arglu1 Arhgap29 Arrdc4 Asb5 Atf3 Atg13 Atp1b2 AW551984 Bcan Bckdha C1galt1 Cacna1i Cacng1 Cadm2 Camta2 Catsper2
Ccbe1 Ccndbp1 Ccnl2 Cd81 Cd93 Cdh5 Cert1 Cfh Cirbp Clcn2 Clk4 Cnot6l Cntnap4 Commd3 Cox7a2l Cpox Cpsf7 Crebrf Crtc2 Csgalnact2 Cthrc1 Cx3cl1 Cxcl12 Cystm1 Dab2
Dcn Ddx3y Dema1 Dennd6b Depdc7 Dnajc4 Dolk Dph2 Dr1 Drc5 Dtx3 Dus3l Dvl1 Egr2 Eif2s3y Eif4b Ell Emcn Eng Enpep Ero1b Faim2 Fbxo32 Fcer1g Fcer2a
Fibp Fndc1 Fosb Foxc1 Foxj3 Frat2 Frmd7 Fstl3 Furin Gabra4 Gfpt2 Gigyf1 Gm10709 GM10721 Gm11841 Gm12896 Gm12998 Gm13841 Gm15779 Gm20604 GM21738 Gm28551 Gm3527 Gm4366 Gm45208
Gm45234 Gm8210 Gm9923 Gnptg Grin2a Gstm1 Gucy1a1 Hacl2 Heca Herpud1 Igfbp7 Inpp5k Ints6l Ip6k2 Irf2bp1 Itpr3 Jcad Junb Jund Kbtbd7 Kcnj4 Kdm4a Kdr Klhdc9 Klhl15
Kmt2b L3mbtl1 Leng8 Lin37 Lmbr1l Man2a1 Mbd6 Mllt6 Mnt Mrc1 Mynn Neto2 Nfix Ngf Ninj1 Nlrp5-ps Noxo1 Npc1l1 Npy Nr1d2 Nrbp2 Nrgn Nsmce3 Nt5c3 Oacyl
Olig1 P4htm Pcgf1 Pcgf2 Pcmtd2 Pcnx1 Pdgfra Pfkfb2 Pim3 Pkia Pla2g4e Plpp6 Plscr3 Pnrc1 Polm Porcn Prdm1 Ptgds Ptprb Purb Qpct Rab5b Rbm3 Rbm7 Rgs4
Rhebl1 Rictor Zfp36 Rnf167 Rnf44 Rora Rpl10-ps3 Rpl27-ps3 Rpl28-ps1 Rpl30 Rps13-ps1 Rps14 Rsrp1 Sbno2 Sepsecs Sgpp1 Siah1a Sidt1 Sidt2 Slc22a17 Gda Slc25a27 Slc2a8 Slc30a4 Sat2
Slc48a1 Slc6a8 Slc7a8 Snapc4 Sntg2 Spata6l Spata7 Srsf2 Srsf6 Stum Stxbp5l Syt10 Tada1 Tbc1d23 Tbcel Tbkbp1 Tcea2 Tgfbr2 Tle2 Tmem11 Tmem181b-ps Tmem41b Tmem9 Tnfsf12 Tob2
Tomm20 Trf Tril Trim9 Tspan9 Tsr3 Uty Vax1 Wbp2 Wsb1 Ypel5 Zdhhc1 Zfand5 Zfp280c Zfp383 Zfp385b Zfp433 Zfp551 Zfp654 Zfp786 Zfp871 Zfp943 Zglp1 Zkscan2 Zkscan4

Study: GSE70896
